tanespimycin-6166
Homo sapiens, Harmonizome dataset CMAP Signatures of Differentially Expressed Genes for Small Molecules

Set type: small molecule perturbation
Association: gene-small molecule associations by differential expression of gene following small molecule perturbation
Measurement: gene expression by microarray

Increased expression (98):
- ABHD3 (abhydrolase domain containing 3, phospholipase)
- ACVR1B (activin A receptor type 1B)
- ADGRL2 (adhesion G protein-coupled receptor L2)
- ADRA2C (adrenoceptor alpha 2C)
- AGAP2 (ArfGAP with GTPase domain, ankyrin repeat and PH domain 2)
- AHSA1 (activator of HSP90 ATPase activity 1)
- AQP9 (aquaporin 9)
- BAG3 (BAG cochaperone 3)
- BAIAP2 (BAR/IMD domain containing adaptor protein 2)
- BCL2L1 (BCL2 like 1)
- BTRC (beta-transducin repeat containing E3 ubiquitin protein ligase)
- CACNB1 (calcium voltage-gated channel auxiliary subunit beta 1)
- CAP2 (cyclase associated actin cytoskeleton regulatory protein 2)
- CASP1 (caspase 1)
- CASP10 (caspase 10)
- CASP4 (caspase 4)
- CCL22 (C-C motif chemokine ligand 22)
- CCNG2 (cyclin G2)
- CD47 (CD47 molecule)
- CHORDC1 (cysteine and histidine rich domain containing 1)
- CLTA (clathrin light chain A)
- CNPY4 (canopy FGF signaling regulator 4)
- COL4A2 (collagen type IV alpha 2 chain)
- CREM (cAMP responsive element modulator)
- CRYZ (crystallin zeta)
- DNAJA1 (DnaJ heat shock protein family (Hsp40) member A1)
- DNAJA4 (DnaJ heat shock protein family (Hsp40) member A4)
- DNAJB1 (DnaJ heat shock protein family (Hsp40) member B1)
- DNAJB4 (DnaJ heat shock protein family (Hsp40) member B4)
- EML2 (EMAP like 2)
- ENTREP1 (endosomal transmembrane epsin interactor 1)
- FAM13A (family with sequence similarity 13 member A)
- FAS (Fas cell surface death receptor)
- FCGBP (Fc gamma binding protein)
- FCGR2A (Fc gamma receptor IIa)
- FGFR1 (fibroblast growth factor receptor 1)
- FKBP4 (FKBP prolyl isomerase 4)
- GPR153 (G protein-coupled receptor 153)
- GRIK5 (glutamate ionotropic receptor kainate type subunit 5)
- HIBCH (3-hydroxyisobutyryl-CoA hydrolase)
- HNRNPD (heterogeneous nuclear ribonucleoprotein D)
- HOXA7 (homeobox A7)
- HSP90AA1 (heat shock protein 90 alpha family class A member 1)
- HSP90AB1 (heat shock protein 90 alpha family class B member 1)
- HSPA1L (heat shock protein family A (Hsp70) member 1 like)
- HSPA4L (heat shock protein family A (Hsp70) member 4 like)
- HSPB1 (heat shock protein family B (small) member 1)
- HSPH1 (heat shock protein family H (Hsp110) member 1)
- IL7R (interleukin 7 receptor)
- KCNK10 (potassium two pore domain channel subfamily K member 10)
- KLHL36 (kelch like family member 36)
- MAGEB4 (MAGE family member B4)
- MBNL2 (muscleblind like splicing regulator 2)
- MBOAT2 (membrane bound glycerophospholipid O-acyltransferase 2)
- MBOAT7 (membrane bound acylglycerophosphatidylinositol O-acyltransferase MBOAT7)
- MNMIP1 (manchette microtubule inner protein 1)
- MS4A6A (membrane spanning 4-domains A6A)
- MST1L (macrophage stimulating 1 like (pseudogene))
- MUC6 (mucin 6, oligomeric mucus/gel-forming (gene/pseudogene))
- NNAT (neuronatin)
- NOD2 (nucleotide binding oligomerization domain containing 2)
- NR4A2 (nuclear receptor subfamily 4 group A member 2)
- NR4A3 (nuclear receptor subfamily 4 group A member 3)
- OGA (O-GlcNAcase)
- P4HA2 (prolyl 4-hydroxylase subunit alpha 2)
- PDE4B (phosphodiesterase 4B)
- PDE4DIP (phosphodiesterase 4D interacting protein)
- PERP (p53 apoptosis effector related to PMP22)
- PFKFB2 (6-phosphofructo-2-kinase/fructose-2,6-biphosphatase 2)
- PIGR (polymeric immunoglobulin receptor)
- PIR (pirin)
- PLOD1 (procollagen-lysine,2-oxoglutarate 5-dioxygenase 1)
- PMP22 (peripheral myelin protein 22)
- PPID (peptidylprolyl isomerase D)
- PRDM10 (PR/SET domain 10)
- PRKACB (protein kinase cAMP-activated catalytic subunit beta)
- PTGDS (prostaglandin D2 synthase)
- REC8 (REC8 meiotic cohesin complex component)
- RTEL1 (regulator of telomere elongation helicase 1)
- SERPINH1 (serpin family H member 1)
- SNAP23 (synaptosome associated protein 23)
- SPATS2L (spermatogenesis associated serine rich 2 like)
- ST13 (ST13 Hsp70 interacting protein)
- STAC (SH3 and cysteine rich domain)
- TEF (TEF transcription factor, PAR bZIP family member)
- TGFBI (transforming growth factor beta induced)
- THBS1 (thrombospondin 1)
- TOP3A (DNA topoisomerase III alpha)
- TP53I11 (tumor protein p53 inducible protein 11)
- TRD (T cell receptor delta locus)
- TRIM23 (tripartite motif containing 23)
- TSC2 (TSC complex subunit 2)
- WSCD1 (WSC domain sialate O sulfotransferase 1)
- XPNPEP1 (X-prolyl aminopeptidase 1)
- ZBTB20 (zinc finger and BTB domain containing 20)
- ZBTB38 (zinc finger and BTB domain containing 38)
- ZIM2 (zinc finger imprinted 2)
- ZNF165 (zinc finger protein 165)

Decreased expression (99):
BRIX1, FAAP100, SLC29A2, TICAM1, TFB2M, SMAD7, SLC27A5, CHML, STRA13, PDZD7, MYC, DDN, KLK5, AOPEP, TIMM50, BYSL, PYCR1, ICAM4, RHOBTB2, RRS1, STC2, IMP3, WNT10B, REEP4, SIGMAR1,
TNF, MEGF8, FURIN, HYAL3, EXOSC5, RPS6KB2, DDX10, CHST12, CYP1B1, ARRB1, CDR2L, IFIT2, TXLNG, THEM6, ENDOG, NXT1, TAF4B, METTL8, RABEPK, CCDC86, RPP25, CHAC1, WDR3, ZBED1, HYAL2,
FYCO1, TRIB3, SEMA3G, LRFN4, SLC1A5, OAS3, MOGS, DLEU1, TRPS1, COA7, USB1, EEF2KMT, NIP7, ADRB2, AEN, UNG, STEAP3, ID3, FAM86B1, PWP2, BATF3, NSMF, POP1, RFXAP, RETN,
TNFRSF8, AP3M2, SLC39A14, BHLHE41, REXO4, MNT, NOP2, PPP1R14B, SCO2, SLC15A3, IRX5, ZBED8, LOC202181, SLC39A4, KIF21B, RGS16, TMEM267, TCTA, NR1D2, STIMATE, FJX1, TWNK, TERT, PIEZO1
